Set: Leishmania major_human_dendritic cells_GDS5086_microbe:150
Species: Homo sapiens
Database: Enrichr library Microbe Perturbations from GEO
Study: GDS5086
Set type: genes differentially expressed after infection
Resource: http://www.ncbi.nlm.nih.gov/geo/

Up-regulated or higher (265):
ACTR3, IL1RN, ACOT9, BCL2A1, IFIH1, PEA15, SAT1, NT5C3A, MREG, MRFAP1, CCL5, DEK, PPP1R15B, IL1B, ARFGAP3, ETV3, HSPA8, PPIF, CHMP5, NAMPT, SOD2, LOC285628, G0S2, OPHN1, RFTN1,
IAH1, DCAF6, MX2, MYD88, CCL17, CALM1, PLEK, CSF2RA, SLC7A11, UBE2L6, OSBPL8, CYP51A1, ZFAND5, CMPK2, MX1, SUB1, TNPO1, ADM, TPT1, LAP3, IFI16, TXNRD1, SRGN, TAP1, FPR3,
USP18, DDX60L, PIM3, YWHAG, DTX3L, PLSCR1, SLAMF7, RIGI, MRPS6, CXCR4, EPSTI1, BLOC1S2, PFKFB3, ARF6, IFIT5, DDX60, MSMO1, SRSF2, TMEM243, HSP90AA1, EEF1A1P9, IDO1, NBN, SRGAP2C, RGS1,
HERC5, CYP1B1, LHFPL2, CLDN1, GNA13, UBL3, FABP5, LAMP3, CCL22, ABI1, LITAF, FTH1P5, LOC100505937, CXCL10, STAT1, MYOF, GADD45A, RASSF3, ADAR, SLC31A2, ACSL1, HLA-DRA, ISG15, TUBB6, DPYSL2,
APOBEC3A, EMP3, TMEM138, ARRDC4, CCR1, WNT5A, CCL4, CRIM1, CCR5, HMOX1, RALA, CEBPB, IL10RA, HSPA1A, CCL3, C5AR1, CMTM6, HSPA5, MTHFD2, CD274, SLC41A2, CYTIP, CCL8, C6orf62, CSF2RB,
SRXN1, NAA50, EPOP, CFLAR, APOL3, HLA-DQA1, GLRX, SMS, SAMD9L, GPAT3, SNX10, MARCKSL1, TNFSF15, HLA-DRB1, CD58, LDHA, BAZ1A, PDCD10, PSMA4, HSPA1B, CXCL8, IL12B, TNS3, HSP90AB1, YWHAZ,
TNFAIP3, NR4A3, CD74, DUSP5, CARD16, CD83, KMO, WFDC21P, GBP1, TPRG1, TFRC, TUBA1C, ID2, SLC2A3, CD1A, GPR183, PNRC1, INSIG1, BASP1, TFEC, TNFAIP6, UGCG, ARL6IP5, RSAD2, GPR160,
KYNU, TNFAIP8, COXFA4L3, DHX15, TMEM123, CLIC4, SERINC5, TGFA, ATP13A3, IL1R2, OASL, MT-ND4, ATP6V1A, TMEM255A, GCLM, HK2, B2M, ASAP1, SNRPG, S100A10, GCH1, RAB8B, IL7R, B4GALT5, DYNLT1,
SQSTM1, LRP12, TXN, NABP1, UBE2E1, LY75, FSD1L, TXNIP, HLA-A, VIM, MMP12, DNAJA1, FGR, GPR137B, IRF8, CDKN1A, TNF, ARL8B, SSB, RAP1B, OAS1, MT-CO1, ANXA1, IFIT3, RAB10,
HLA-DRB5, NFKBIA, MMP9, BIRC3, NIBAN1, CD40, TNFSF13B, CCNYL1, INHBA, IFI44, GLA, COLCA1, PNPT1, PSTPIP2, WTAP, SAMD9, CCNA1, CCL15-CCL14, YWHAQ, GCLC, CST7, MSANTD3, TUBA1B, FNIP2, TNFSF10,
PALM2AKAP2, TIMM17A, NFKB1, SQOR, PLA2G7, PTGER4, SGTB, NMI, TUBA1A, LGALS3, IFIT1, IFIT2, BTG1, GBP3, CLIC2

Down-regulated or lower (335):
A2M, ACADM, ACP5, ADI1, ADO, AIF1, ALDH9A1, ANP32B, ANXA2, AP2M1, AP2S1, APOC1, ARHGDIB, ARHGEF6, ARL6IP1, ARPC1B, ARPC2, ARPC3, ARPC5, ASAH1, ATP1B1, ATP5F1A, ATP5F1E, ATP5PB, ATP5PD,
ATP5PF, ATP6AP2, ATP6V0D1, ATP6V0E1, ATRAID, BCAP31, BEX4, BHLHE40, BLVRB, C1orf162, C1QA, C1QB, C1QC, C3AR1, CA2, CALM2, CAP1, CAPG, CAPZA2, CAT, CCL18, CCL2, CCNG1, CD14, CD1C,
CD302, CD52, CD63, CDIPT, CFL1, CHI3L1, CIAO2A, CKLF, CLEC4A, CLEC7A, CNBP, COX4I1, COX5A, COX5B, COX6B1, COX6C, COXFA4, CPVL, CREBL2, CSF1R, CTSC, CTSH, CTSL, CTSS, CYFIP1,
DBI, DDX5, DECR1, DYNLL1, EEF1B2, EEF1G, EGR1, EGR2, EGR3, EIF3E, EIF3L, EMB, EPS15, ERH, ETFA, EVI2A, EVI2B, F13A1, FABP4, FBP1, FCER1A, FCER1G, FCGR2B, FOXQ1, FTH1,
GABARAP, GABARAPL1, GALM, GASK1B, GGTA1P, GLB1, GLIPR1, GLUD1, GLUL, GM2A, GMFG, GNPDA1, GNS, GPNMB, GPX1, GPX3, GRN, GTF3C6, H2AC19, H2AZ1, H2BC12, H3P6, HAT1, HCLS1, HCST,
HEXB, HLA-B, HLA-DMA, HLA-DMB, HLA-E, HMGN1, HMGN2, HNMT, HNRNPA1, IDH1, IER2, IER3, IER5, IFI30, IFNGR1, IGSF6, IQGAP1, IRF2BPL, ISCU, ITGB2, ITM2B, KCTD12, KLF10, LAMP1, LAPTM4A,
LAPTM5, LDHB, LGALS1, LGMN, LOC100509635, LOC100510495, LOC100510692, LPL, LTA4H, LY96, LYPLA1, MAF, MDH1, MFSD1, MMADHC, MNDA, MORF4L1, MPEG1, MRC1, MRPL3, MS4A4A, MS4A6A, MS4A7, MT-ATP6, MT-CO2,
MT-ND2, MT-ND3, MYL12B, MYL6, NACA, NARS1, NCEH1, NCF2, NCKAP1L, NCOA4, NDUFB5, NDUFS5, NME7, NOP10, NPC2, NPL, OAZ1, PABPC3, PAM, PARK7, PCNA, PFDN5, PLAU, PPIA, PPIB,
PPP1CC, PPT1, PRAG1, PRKACB, PRKAR1A, PRNP, PTMA, PTTG1IP, PYCARD, QPCT, RAB13, RAC2, RCAN1, RGS2, RNASE1, RNASE6, RNASEK, RNASET2, RNF13, RNF135, RPL11, RPL12, RPL13A, RPL13AP6, RPL15,
RPL19, RPL22, RPL23A, RPL24, RPL27A, RPL28, RPL29, RPL30, RPL32, RPL34, RPL36A, RPL37, RPL37A, RPL39, RPL4, RPL41, RPL5, RPL6, RPL7, RPL8, RPL9, RPLP0, RPLP1, RPS11, RPS12,
RPS13, RPS15, RPS16, RPS17, RPS18, RPS2, RPS20, RPS23, RPS24, RPS25, RPS26, RPS27, RPS27L, RPS28, RPS29, RPS3, RPS3A, RPS4X, RPS5, RPS7, RPS8, RTN4, RTRAF, S100A11, S100A4,
S100A6, SAMHD1, SARAF, SCP2, SDC2, SELENOF, SELENOP, SEPHS2, SERINC1, SGK1, SH3BGRL, SH3BGRL3, SHTN1, SLAMF8, SLC25A3, SLC25A5, SLC25A6, SLC7A7, SLCO2B1, SMIM15, SNAP23, SNRPD2, SNX2, SNX3, SNX5,
SNX6, SPCS1, SRP14, SRP9, SRSF5, SUCNR1, TALDO1, TAX1BP3, TGFBI, TGFBR2, TIMP2, TLR8, TM6SF1, TM9SF2, TMA7, TMBIM4, TMBIM6, TMEM14C, TMSB4X, TMT1A, TOB1, TOMM6, TREM2, TYROBP, UBA3,
UBA52, UBB, UBC, UCP2, UQCR10, UQCRB, UQCRC2, UQCRH, VAMP8, YBX1
